Organism: Homo sapiens
Source: Harmonizome dataset Tahoe Therapeutics Tahoe 100M Perturbation Atlas
Set type: drug perturbation
Association: gene-drug perturbation associations by differential expression of gene following drug perturbation
Measurement: gene expression by RNA-seq

Increased expression (100):
NKD1, TPT1, NAV2, HDAC4, INTS6, VCL, ROBO1, RPS24, HUWE1, EEF1A1, RUNX1, CDH13, GMDS, WWOX, SNTB1, SDK1, MYH9, SYT1, RAD51B, CCND1, SMYD3, EXOC4, IMMP2L, CTNNA1, ATXN1,
AHNAK, DIAPH2, HSPA5, CUX1, TNS3, TCF12, SEPTIN9, MED13, LPP, HSD17B12, AGAP1, FRMD5, SLC16A3, PRRC2B, PPP6R3, PROX1, FLNA, EIF4B, BRAF, KDM6A, ABHD2, WAC, UMAD1, ZFAND3, VGLL4,
CDK12, ANKRD17, TAS2R14, CHST11, FAF1, ZNRF3, PTPRN2, MAML2, SMURF2, GPATCH8, RBP1, JMJD1C, LRBA, NOP56, RPL36A, RPL7A, NR6A1, SP3, AOPEP, CDKAL1, PDE4D, DYNC1H1, HSPA8, BCL2L1, YWHAE,
RPL4, RPS25, RCOR1, RCC1, ARID1B, CDC42BPA, OSBPL10, RBM33, MSI2, XRCC6, SFPQ, TNRC18, KLF12, SLC1A5, KMT2C, EPB41L2, CDK6, CAPRIN1, CDK13, TBL1XR1, AGO3, WNK1, TBC1D5, STK38L, NPAS2

Decreased expression (100):
- TMSB10 (thymosin beta 10)
- GAPDH (glyceraldehyde-3-phosphate dehydrogenase)
- HSP90AA1 (heat shock protein 90 alpha family class A member 1)
- RPS6 (ribosomal protein S6)
- RPS19 (ribosomal protein S19)
- RPL23 (ribosomal protein L23)
- RPS3 (ribosomal protein S3)
- MT2A (metallothionein 2A)
- EZR (ezrin)
- RPLP1 (ribosomal protein lateral stalk subunit P1)
- RPL12 (ribosomal protein L12)
- ANXA2 (annexin A2)
- RPL36 (ribosomal protein L36)
- RPL18 (ribosomal protein L18)
- EGR1 (early growth response 1)
- RPL26 (ribosomal protein L26)
- SERPINE1 (serpin family E member 1)
- RPS12 (ribosomal protein S12)
- HMGA1 (high mobility group AT-hook 1)
- VIM (vimentin)
- FTH1 (ferritin heavy chain 1)
- RPL37A (ribosomal protein L37a)
- FTL (ferritin light chain)
- RPL19 (ribosomal protein L19)
- RACK1 (receptor for activated C kinase 1)
- PABPC1 (poly(A) binding protein cytoplasmic 1)
- RBM25 (RNA binding motif protein 25)
- RPL9 (ribosomal protein L9)
- RPS8 (ribosomal protein S8)
- RPL11 (ribosomal protein L11)
- AKAP12 (A-kinase anchoring protein 12)
- ZFP36L1 (ZFP36 like 1 zinc finger CCCH-type)
- TPI1 (triosephosphate isomerase 1)
- EEF1G (eukaryotic translation elongation factor 1 gamma)
- PHLDA1 (pleckstrin homology like domain family A member 1)
- NDRG1 (N-myc downstream regulated 1)
- EIF1 (eukaryotic translation initiation factor 1)
- RPL5 (ribosomal protein L5)
- PGK1 (phosphoglycerate kinase 1)
- RPL13A (ribosomal protein L13a)
- YBX3 (Y-box binding protein 3)
- RPS4X (ribosomal protein S4 X-linked)
- LOC102724023 (glutamine amidotransferase class 1 domain containing 3B)
- RPL35 (ribosomal protein L35)
- TOP2A (DNA topoisomerase II alpha)
- SLC38A1 (solute carrier family 38 member 1)
- RPL34 (ribosomal protein L34)
- SMC4 (structural maintenance of chromosomes 4)
- EMP1 (epithelial membrane protein 1)
- LOC112694756 (uncharaterized LOC112694756)
- LUC7L3 (LUC7 like 3 pre-mRNA splicing factor)
- GOLGA4 (golgin A4)
- RPL37 (ribosomal protein L37)
- RPL32 (ribosomal protein L32)
- PPDPF (pancreatic progenitor cell differentiation and proliferation factor)
- RPL30 (ribosomal protein L30)
- NACA (nascent polypeptide associated complex subunit alpha)
- HSPD1 (heat shock protein family D (Hsp60) member 1)
- YBX1 (Y-box binding protein 1)
- CBX3 (chromobox 3)
- PCBP2 (poly(rC) binding protein 2)
- SLC25A5 (solute carrier family 25 member 5)
- AKAP9 (A-kinase anchoring protein 9)
- FOSL1 (FOS like 1, AP-1 transcription factor subunit)
- ENO1 (enolase 1)
- DDIT4 (DNA damage inducible transcript 4)
- S100A6 (S100 calcium binding protein A6)
- PFN1 (profilin 1)
- GNAS (GNAS complex locus)
- MORF4L2 (mortality factor 4 like 2)
- RPS14 (ribosomal protein S14)
- CENPF (centromere protein F)
- RPL7 (ribosomal protein L7)
- ATRX (ATRX chromatin remodeler)
- GARS1 (glycyl-tRNA synthetase 1)
- EIF5B (eukaryotic translation initiation factor 5B)
- NSMF (NMDA receptor synaptonuclear signaling and neuronal migration factor)
- S100A11 (S100 calcium binding protein A11)
- RPS2 (ribosomal protein S2)
- HSP90B1 (heat shock protein 90 beta family member 1)
- ITGA6 (integrin subunit alpha 6)
- KRT19 (keratin 19)
- PPFIBP1 (PPFIB scaffold protein 1)
- ARF4 (ARF GTPase 4)
- RPL17-C18orf32 (RPL17-C18orf32 readthrough)
- LMNA (lamin A/C)
- TNS4 (tensin 4)
- RPL10A (ribosomal protein L10a)
- P4HA1 (prolyl 4-hydroxylase subunit alpha 1)
- SOX4 (SRY-box transcription factor 4)
- RBPJ (recombination signal binding protein for immunoglobulin kappa J region)
- SLC2A3 (solute carrier family 2 member 3)
- SOX9 (SRY-box transcription factor 9)
- EIF2S2 (eukaryotic translation initiation factor 2 subunit beta)
- TAF1D (TATA-box binding protein associated factor, RNA polymerase I subunit D)
- ATF4 (activating transcription factor 4)
- KTN1 (kinectin 1)
- ESYT2 (extended synaptotagmin 2)
- SEC61G (SEC61 translocon subunit gamma)
- PKM (pyruvate kinase M1/2)

Gene list: Bisoprolol (hemifumarate)_SW480
Bisoprolol (hemifumarate) perturbation in SW480 cell line (Tahoe Therapeutics)
